Set: TAK-901_NCI-H2122
Species: Homo sapiens
Database: Harmonizome dataset Tahoe Therapeutics Tahoe 100M Perturbation Atlas
Description: TAK-901 perturbation in NCI-H2122 cell line (Tahoe Therapeutics)
Set type: drug perturbation
Association: gene-drug perturbation associations by differential expression of gene following drug perturbation
Measurement: gene expression by RNA-seq

Increased expression (100):
TXNRD1 IFIT2 TNFAIP3 NDRG1 NR3C1 LOC102724023 LAMB3 ELL2 ARRDC3 BACE2 TSC22D2 TJP1 MYO5B IRS2 GRB10 SEMA4B BHLHE40 ZC3HAV1 SPAG9 ITGA2 RBPJ FHIP1A ZNF292 CXCL8 KMT2E
ARIH1 RUNX1 IFIH1 MMAB MDM2 NAMPT DSCAM DDX60 YWHAZ SNX9 IFIT3 HELZ DTNA MTUS1 NFKB1 ANKRD17 MED13 ERRFI1 DUSP10 ANXA2 CPNE8 MXD1 AKR1C1 RYBP PTPRM
HNRNPC HIF1A FNDC3A GOLGA4 UGCG MGAT5 USP9X ABTB2 NAV2 NEDD4L ZNFX1 KANSL1 SPTBN1 PKN2 WAC MCTP2 PTK2 KLF10 RAB1A REV3L NPEPPS PRPF3 ATF3 SON HNRNPDL
AKAP13 GLMN SMAD3 WDR43 CCNT2 SCAF8 TNFRSF10B SHB DYRK1A EEF1A1 GPRC5A SLC2A1 PPP6R3 UBE2G1 POLR2A GMNN PLEKHA1 HOOK2 YME1L1 CTNNA1 TRIO ATP2C2 CUL3 MAP4K3 B4GALT5

Decreased expression (100):
GAPDH CD55 S100A9 TMSB10 AKAP12 EFNA5 RABGEF1 FTL TPM4 RPL35A FN1 SIPA1L1 SEC31A ZBTB20 PTMA THBS1 ZMYND8 INPP4B PARP14 HMGA2 ASPH RBM47 PLCB1 TSHZ2 CLIP1
CEMIP EXOC4 RAB10 NT5C2 ANKIB1 VIM RPS25 TPT1 MUC16 LRMDA GNAS AGAP1 CCNI NKD1 CEACAM5 RPS14 ROBO2 RNF213 ACTG1 STAT6 PDIA3 PRKCSH ABCA1 THSD4 CDH11
ADNP DDX5 RPS8 CDH13 KRT17 ARHGAP32 MAP1B RPS12 IMMP2L PDE4D MBD5 BMPR2 CADM2 N4BP2L2 SLC38A2 ENO1 EXOC6B KDM1A JMJD1C FLNB RAI14 SOS1 SEPTIN10 CYP1B1 SIK3
GFPT1 CDK13 GRIK5 KCNK1 ZCCHC7 IGFBP3 DIDO1 CAPN2 USP34 RRBP1 CPEB4 RCOR1 ZNF638 MAML3 PSD3 EXT1 ANKRD11 MYCBP2 NPAS2 TM4SF1 VPS13C RPS16 SERPINE2 ZEB1 SNX14
